Down-regulated Genes In LPS, TAT, Or DAQ Activated Microglia PMID16384912
Mus musculus, Enrichr library HDSigDB Mouse 2021

Study: PMID:16384912
Set type: gene signatures collected for Huntington's disease research
Resource: https://www.hdinhd.org/

Genes (77):
Ogfrl1, Sbk1, Cnr2, Gpr183, Deptor, Fhod1, Sesn1, Lyl1, Crot, Cd200r3, Man2b1, Elk3, Wwp1, Rgs18, Wdr7, Rtn4rl1, Prkacb, Itpkb, Mef2c, Timp2, Mical1, Cd93, Kdr, Sox4, Frmd4b,
Rasa3, Dusp6, Acot1, Mbd4, Rbl2, St8sia4, Sipa1, Rnasel, Bcl7a, Tenm4, Lrrk1, Rab3il1, Oprm1, Kifc3, Nptxr, Sgsh, Rasgrp3, S1pr1, Mr1, Kank2, Klhl6, Rgs2, Pde7b, P2ry1, Asb10,
Tgfbr2, Tbc1d4, Hpgds, Rnf121, Abcd2, Nav1, Zfand4, Nfia, Aicda, Hdac9, Rassf2, Zdhhc14, Olfm1, B4galt4, Elovl6, Dusp7, Nfatc2, Castor2, Il1rl1, Rasgrf2, St6gal1, Nostrin, Gpr160, Esr1, Rin2,
Eps8, Itga6
